Organism: Homo sapiens
Source: Harmonizome dataset NIBR DRUG-seq U2OS MoA Box Gene Expression Profiles
Set type: drug perturbation
Association: gene-drug perturbation associations by differential expression of gene following drug perturbation
Measurement: gene expression by RNA-seq

Decreased expression (3):
SRP9, RPS6KB1, NDN

Set: AB-44-GQ28_1uM
Dose=1uM, Vesnarinone, Apoptosis Inducers;Transitional Endoplasmic Reticulum ATPase (VCP, p97) Inhibitors;CDKN1A Expression Enhancers targeting CDKN1A, VCP, PDE3A (Novartis, 5663)
Link: https://pubchem.ncbi.nlm.nih.gov/compound/5663
